# TJAP1

Organism: Homo sapiens
Source: Harmonizome dataset CM4AI KOLF21J CRISPRi Gene Perturbation Atlas
Set type: gene perturbation
Association: gene-gene perturbation associations by differential expression of gene A following perturbation of gene B
Measurement: gene expression by RNA-seq

tight junction associated protein 1 (peripheral). This gene encodes a tight junction-associated protein. Incorporation of the encoded protein into tight junctions occurs at a late stage of formation of the junctions. The encoded protein localizes to the Golgi and may function in vesicle trafficking. Alternatively spliced transcript variants have been described. A related pseudogene exists on the X chromosome. [provided by RefSeq, Mar 2009] (NCBI Entrez Gene Database, 93643)

Increased expression (285):
TUBA8, TNS2, SHBG, F5, ST18, SLC34A2, FOXJ1, ARHGAP15, AGBL1, ST8SIA4, OLFML1, SCT, WFDC8, ABCA12, ACKR2, CXCR5, CCDC88B, SLC2A5, PLK5, FLACC1, ERLN, KRTAP5-11, ETV7, KYNU, LAG3,
OR51I2, RNF39, HES4, TMEM244, GYS2, TNNI1, ADH4, CRYGN, FOXA2, CD163, COLEC10, GPR52, BSND, NXPH3, SGCA, TRIM10, LRRC66, OR2A42, NDST4, PDYN, SSTR1, OR2B6, HORMAD2, SLC23A3, LCN12,
SLC39A4, ANKRD34A, MROH2B, ADGB, GFAP, LIPT2, ERVW-1, TAL2, SSTR4, FABP4, NOD2, MUC5B, FOXR1, KCNJ4, ADAM33, SULT1A3, CHI3L2, TMEM121, TUBB1, RGL4, PDE6A, SPMIP11, FRG2C, FIMP1, ANO3,
PAPOLB, SAG, MAGIX, KHDC1L, LOC124901449, GATA2, OR7D2, MS4A5, LTF, ST6GALNAC2, PHF24, SPATA31H1, SPEGNB, TMDD1, SPMIP3, LOC124903233, C20orf204, SEPTIN12, MAJIN, JAML, CCDC198, CPHXL2, DERPC, SOAT2, PXDC1,
BEST3, IL31RA, TRIM60, ACOT1, PVRIG, FPR1, P2RY2, PIGZ, SRPX2, CFHR3, HLF, CD5, SOX7, AXDND1, CALCA, SAMD11, PGA5, PLB1, TACR2, CACNG2, CDKN2C, TBX3, SLC45A2, BHLHA9, TFEC,
CXCL14, C10orf67, CD96, PRSS21, KAZALD1, SERPIND1, IGF2, LY96, AGR3, FAM25G, SLC7A4, SLC17A8, POTEI, PATE1, FGF10, SMIM17, SCNN1D, NAT16, HTR1B, AGAP2, TRAM1L1, CLCNKB, TTBK1, XK, PCDHGA1,
TBC1D10C, HMGCS2, TMEM204, SLC11A1, KCNS1, GPR12, ZNRF4, CST4, CLDN34, ALDH3B1, NLRC4, BRDT, ABCG8, TSNAXIP1, CTF1, NACA2, TBXA2R, AGBL4, PRPH2, RHOV, ZNF404, LANCL3, HMGB4, PITX3, ERVV-1,
KCNA2, PCDHAC2, NLRP3, ASCL3, C5orf46, C10orf105, SCIN, ZC3H11B, GOLGA8T, RIIAD1, ANKRD30B, MZB1, TRIM7, KCNA7, CYTH4, BPIFC, AKR7A3, IBSP, PRSS33, TCAP, IFNK, ANXA8, DLX3, TAS2R46, MMP12,
IFNE, CALB2, MTCP1, TAS2R20, RRP12, HNRNPA3, CBX5, JAKMIP1, TMEM154, ANG, STARD8, RNF169, GBX1, FAM117A, SNX1, ATP2B1, KCNAB1, LMNTD2, SMIM41, SMTNL2, LTBP2, KCNJ11, SLC16A13, OR2H2, PCDHGB6,
ADGRE3, MISP3, DMWD, RBP5, HNRNPH3, KCNB1, WDR62, ADA, STOM, ANKRD50, ZKSCAN8, WNT2B, NHSL3, ORAI1, SENP1, HUNK, C1orf167, ANAPC15, BRCA2, VRK1, SLC18B1, HRH1, MYBPC1, GPR20, NOXO1,
SLC29A4, CIP2A, TMED2, TIPE1, PIK3R2, SREK1, IFT56, CDK10, RIT2, ZNF429, FBXL13, BMP2, RNH1, VPS26A, RAB3A, ARSB, UBE3C, SCTR, NF2, UGDH, CSRNP2, AP1B1, DKC1, TRIM36, NFKB2,
TMEM209, JMY, PRNP, MAPK7, AHR, CSNK1D, CSTF1, ZSWIM9, TMSB15A, CCDC33

Decreased expression (127):
MMAA, SNAP25, RHPN1, CCDC81, ARL9, NPIPB9, ARHGEF33, ADAM21, HSPA12B, UCP3, PCP4L1, MATN3, CLC, SV2C, SAP25, FGF8, SH2D7, MNS1, HPGD, ALOX15, UCN, COL15A1, OR2A5, PNLDC1, EDAR,
PEX12, ADAM8, NPFFR1, CD52, IGSF10, SMPD3, CCNI2, LOC124904542, TMEM272, SPACDR, H2BC4, GABRR3, CCNA1, FERMT3, STRC, LRRC4B, ERC1, SLC3A2, DOLK, CUL2, SPMIP4, TAFA1, SLCO1B1, TINCR, CCDC62,
PLPP7, SLC7A11, AK3, RNF31, DOCK9, ANGPTL2, SUPT4H1, BUB3, LHX4, TSC22D3, EPHX2, ADCY6, SLC12A1, EEPD1, SLC30A1, KIAA1614, GALNT2, DMAP1, CWC25, LDAF1, YEATS2, PTGDS, PCDHGA6, ERAL1, COMMD6,
MTO1, WFDC10B, ADAMTS16, AZIN1, RWDD3, HGSNAT, CS, CHST1, INKA2, YPEL3, LRRK1, EPHB4, QRFPR, TTC9, TIAM2, ZNF764, ROR1, GOLGA7, SLC27A6, RAP1GDS1, CLDN11, PIPOX, CYBRD1, GRIA1, TXN2,
CEP128, AKAP13, NAALADL2, MXD4, DIMT1, TTBK2, ANKRD52, RBPMS, ZNF704, OLFM1, KRT19, EID2, TSPAN31, DGKA, SCX, DHODH, MTLN, PRMT6, ELP2, ARC, OSCAR, DYNC2H1, PLCB2, GUK1, TIMMDC1,
LSAMP, HMGN3
